Gene set: CPC008 VCAP 24H-ncgc00184830-01-10.0
Species: Homo sapiens
Database: Enrichr library LINCS L1000 Chem Pert
Set type: genes differentially expressed after treatment with a drug or compound
Resource: https://clue.io/

Up-regulated or higher (121):
HTR2C GPX3 ULBP1 LRFN4 GLI2 PLEKHH3 VWA7 CDC14B MPIG6B PNP SZRD1 MFF RAB2A MAGEB2 EPS15 CDK13 DNAJC9 LOC100508797 MRPS16 BAG4 CPNE6 ECPAS BLTP2 FRS2 BLNK
CCNA1 APMAP CAPRIN1 TCOF1 LYRM1 HIGD1B CHMP6 HADHA LRCH1 EI24 BLOC1S1 COPZ1 CCDC144A CFH LOC220594 IPO13 EHD2 ABCC6 C6orf62 CCDC59 ELP4 C11orf71 HERC6 HTR3A IL6ST
DMPK AGPAT4 ATP2B3 CTBP1 APPBP2 NR1H2 CRBN EDEM3 CCKAR CYP4F11 CEP104 PPARG CTSE KRT10 CCDC6 KANSL2 CYP2U1 CLASP2 ANKRA2 REX1BD DPT MELK AASS ANKMY1 NPY
LOXL2 CXCL9 ICAM3 KIF18B PKP3 DYNC1LI1 SLC17A7 AMDHD2 ATP2B1 PMM2 ALOX5AP ADCYAP1 BUB3 PLS1 GDF10 PTK2B TRPM3 TMCO1 CDH15 VAMP2 COX7B CPN2 GPR22 CCNA2 LSM14A
TAF1A PRCP TMEM97 DHRS12 SPP1 ZMIZ1 CD3E ETV2 AGPAT3 ANP32A HESX1 ATP5MJ ODR4 ADSS2 PRPF40A RAB3GAP2 CCR3 HEMK1 BCAP29 GPAA1 FAM168B

Down-regulated or lower (111):
AMH, ELAC2, SOCS2, SCAND1, SMNDC1, CABIN1, DDX43, ARHGEF7, BAZ2A, TRAPPC6A, FBXO11, ABHD2, MBNL1, CYP1A1, GFRA4, KARS1, AFF1, PAFAH1B1, DDR1, AQP5, C6, ATP2C1, CRYGC, NRIP1, GLOD4,
ING1, KCNJ13, GPRC5B, CDKN1A, FANCI, DKC1, DCAF6, STXBP2, ARID5A, HOXD10, ATP2A3, PCLAF, CAPN2, FETUB, APAF1, CDC25A, DCAF7, APBA2, ACSL5, BMP1, DDO, TOX4, CD84, NOP14-AS1, ITSN1,
LINC01565, GABBR2, AKR7A3, ATP6V0C, VPS72, GRIN1, CROCC, CTSD, HPRT1, CD244, ABI2, IQCC, KCNJ14, SUPV3L1, ATM, RRP8, BAX, HR44, NRG1, GOLGA6A, CHCHD7, CAMKK2, GPR161, DHTKD1, AGK,
OXCT1, DPF2, CETN3, ME2, CCNH, EXTL1, ANXA2P3, EHBP1, CORO1A, ADNP2, GABBR1, AASDHPPT, CAPRIN2, INF2, AURKA, SEC63, UBE3C, NNT, LRIT1, NFKB2, ACSL3, HAUS6, GNG5, KIF22, ATG2B,
KCNK15, NUP210, MVB12B, CRYGB, PROS1, EIF3G, CD209, VIPAS39, CASP2, COPB2, ATF6
